# CPC006 NCIH508 6H-tg101348-11.1

Organism: Homo sapiens
Source: Enrichr library LINCS L1000 Chem Pert
Set type: genes differentially expressed after treatment with a drug or compound
Resource: https://clue.io/

Up-regulated or higher (91):
ZYX, CYP51A1, SZRD1, CD36, ANKRA2, GREM1, ASRGL1, BCL7C, NR0B2, H2BC4, DCAF10, CDHR1, DPM2, RAB3GAP2, HTR5A, CXXC1, NR0B1, ADH5, SLC27A3, DMWD, C1orf116, OXSR1, ZSCAN12, BCKDHB, CLDN15,
B9D2, RNMT, EPOR, PAX8, TLCD3A, INKA2, RREB1, BAIAP2, ADCK2, GRID2, BMP10, GTF2H3, DYRK2, CIZ1, P4HA2, IGFBP1, DTX2, CCND2, KIF22, IVD, LIN7A, MVB12B, MYNN, C5, TAF1A,
ATAD2, KLK13, DDX28, DAPK1, SLC26A1, CEP104, ERLIN1, ODR4, EI24, GET3, N4BP2L2-IT2, APOE, ZNF91, DAP, RETREG2, PDIA6, ELF5, NOX4, CALU, IGFBP2, PXN, ZNF83, ADCYAP1, CASP1, SNCA,
FAM114A2, SKP1, CPN2, SMG7-AS1, ERG, ZSCAN16, AMDHD2, CFH, CACNB2, ALDH3B1, PNP, SLC14A2, ARIH1, RAD50, NOP14-AS1, C1orf35

Down-regulated or lower (87):
- BCR (BCR activator of RhoGEF and GTPase)
- TDRD3 (tudor domain containing 3)
- ECEL1 (endothelin converting enzyme like 1)
- CTBS (chitobiase)
- RBKS (ribokinase)
- CYLD (CYLD lysine 63 deubiquitinase)
- SMNDC1 (survival motor neuron domain containing 1)
- ABHD2 (abhydrolase domain containing 2, acylglycerol lipase)
- RECK (reversion inducing cysteine rich protein with kazal motifs)
- DMP1 (dentin matrix acidic phosphoprotein 1)
- C14orf93 (chromosome 14 open reading frame 93)
- IARS2 (isoleucyl-tRNA synthetase 2, mitochondrial)
- ADRA1A (adrenoceptor alpha 1A)
- RFX5 (regulatory factor X5)
- CCL18 (C-C motif chemokine ligand 18)
- ARPC2 (actin related protein 2/3 complex subunit 2)
- MROH9 (maestro heat like repeat family member 9)
- IGF2R (insulin like growth factor 2 receptor)
- IFNA2 (interferon alpha 2)
- DSG2 (desmoglein 2)
- ASB4 (ankyrin repeat and SOCS box containing 4)
- EDA (ectodysplasin A)
- AK2 (adenylate kinase 2)
- ING1 (inhibitor of growth family member 1)
- GPD1 (glycerol-3-phosphate dehydrogenase 1)
- CLDN18 (claudin 18)
- GFPT1 (glutamine--fructose-6-phosphate transaminase 1)
- AP3S2 (adaptor related protein complex 3 subunit sigma 2)
- GATA3 (GATA binding protein 3)
- ATP5PO (ATP synthase peripheral stalk subunit OSCP)
- GPATCH1 (G-patch domain containing 1)
- BNC2 (basonuclin zinc finger protein 2)
- BCL7A (BAF chromatin remodeling complex subunit BCL7A)
- SNHG20 (small nucleolar RNA host gene 20)
- BABAM2 (BRISC and BRCA1 A complex member 2)
- KLHL21 (kelch like family member 21)
- ARHGAP33 (Rho GTPase activating protein 33)
- GJB5 (gap junction protein beta 5)
- BATF (basic leucine zipper ATF-like transcription factor)
- ANGPT2 (angiopoietin 2)
- CD6 (CD6 molecule)
- ATP6V0E1 (ATPase H+ transporting V0 subunit e1)
- B3GALT1 (beta-1,3-galactosyltransferase 1)
- FGA (fibrinogen alpha chain)
- USP14 (ubiquitin specific peptidase 14)
- ADGRG1 (adhesion G protein-coupled receptor G1)
- HBB (hemoglobin subunit beta)
- PRR15L (proline rich 15 like)
- TIMM9 (translocase of inner mitochondrial membrane 9)
- NRAS (NRAS proto-oncogene, GTPase)
- GNA11 (G protein subunit alpha 11)
- EHD1 (EH domain containing 1)
- ARHGAP12 (Rho GTPase activating protein 12)
- ADAM28 (ADAM metallopeptidase domain 28)
- FNBP1 (formin binding protein 1)
- DTNA (dystrobrevin alpha)
- ARHGEF10 (Rho guanine nucleotide exchange factor 10)
- NPRL2 (NPR2 like, GATOR1 complex subunit)
- FBP2 (fructose-bisphosphatase 2)
- CDX1 (caudal type homeobox 1)
- H4C4 (H4 clustered histone 4)
- SH3BP5 (SH3 domain binding protein 5)
- CDK10 (cyclin dependent kinase 10)
- MAPKAPK2 (MAPK activated protein kinase 2)
- PTK2B (protein tyrosine kinase 2 beta)
- INF2 (inverted formin 2)
- TMA16 (translation machinery associated 16 homolog)
- FKBP1A (FKBP prolyl isomerase 1A)
- NXT1 (nuclear transport factor 2 like export factor 1)
- KCNF1 (potassium voltage-gated channel modifier subfamily F member 1)
- CCDC25 (coiled-coil domain containing 25)
- ALX3 (ALX homeobox 3)
- MYO1F (myosin IF)
- SPDL1 (spindle apparatus coiled-coil protein 1)
- FCMR (Fc mu receptor)
- ITGA10 (integrin subunit alpha 10)
- BEX4 (brain expressed X-linked 4)
- NQO2 (N-ribosyldihydronicotinamide:quinone dehydrogenase 2)
- RAI14 (retinoic acid induced 14)
- CEP57 (centrosomal protein 57)
- RABEPK (Rab9 effector protein with kelch motifs)
- CDC42EP2 (CDC42 effector protein 2)
- AKR1C1 (aldo-keto reductase family 1 member C1)
- AIM2 (absent in melanoma 2)
- CLN5 (CLN5 lysosomal BMP synthase)
- LOC100499177
- JADE2 (jade family PHD finger 2)
